# H3K4 Reinforcement Activation-Induced Kinetics GSE73213 1

Organism: Homo sapiens
Source: Enrichr library RNAseq Automatic GEO Signatures Human
Set type: genes differentially expressed between conditions of a GEO RNA-seq study

Up-regulated or higher (250):
ACE, ACTN4, ADAM12, ADAM19, ADAM9, ADGRG5, ADPRH, ADRB2, AGAP1, AGPAT4, AHNAK, AIM2, AKAP12, ALPK2, ANK1, ANTXR2, ANXA1, ANXA2, APLP2, ARHGAP18, ARHGAP35, ATP2B1, ATP2B4, ATXN1, B3GNT9,
C3AR1, CAPN2, CASK, CCDC71L, CCL5, CCR1, CCR2, CCR4, CCR5, CCR6, CD22, CD300A, CD58, CD63, CD80, CD86, CDC42BPB, CDC42EP3, CDKN2A, CERK, CLC, CLCF1, CLIC5, CMTM6, COL5A3,
CPNE5, CPPED1, CSF2RB, CTIF, CTSA, CTSC, CTSH, CXCR5, CXCR6, DAPK2, DENND3, DGKG, DOK3, DSE, DUSP5, DUSP6, EPAS1, ERN1, ETV7, F2R, FAAH2, FAM124B, FAM167A, FAM43A, FAS,
FBXO10, FES, FGD2, FGR, FLVCR2, FOXB1, FRMD4B, FUNDC1, FUT7, GAB2, GALM, GATA2, GDF7, GLB1, GNA15, GNLY, GPAT3, GPRIN3, GRAMD1B, GSN, GYG1, GZMA, GZMK, HCK, HDAC9,
HLA-DPA1, HLA-DPB1, HLA-DRA, HLA-DRB1, HLA-DRB3, HLF, HOPX, HRH4, ICA1, IFNG, IKZF3, IL10RA, IL17RB, IL17RE, IL18RAP, IL1R1, IL1R2, IL4I1, IQGAP2, IRAK2, ITGA2B, ITGAM, ITGAX, ITGB1, JAKMIP1,
KAT2B, KLRB1, LGALS3, LGMN, LHFPL2, LIMA1, LIMS1, LMO4, LRG1, LRP10, LYN, MAF, MAP3K5, MAST4, MCF2L2, MCL1, MCOLN2, MEF2C, METRNL, MICAL2, MLF1, MROH6, MSC, MXD1, MYL9,
MYO1D, MYO1F, MYO5A, MYO6, NAB1, NAPSB, NCF4, NDRG1, NIBAN1, NIPAL2, NKG7, NOD2, NPDC1, NSG1, NTRK2, OPTN, PAK3, PALLD, PASK, PAX5, PERP, PHC2, PHLDA1, PHTF2, PICALM,
PIEZO1, PIK3AP1, PLAUR, PLD1, PLEK, PLEKHO1, PLXNB2, PPARG, PPP1R26, PPP2R2B, PRDM1, PRNP, PRR5L, PTAFR, PTPN13, PTPRM, PXDC1, QPCT, RAB11FIP1, RAB31, RASGRP4, RBM47, RCAN2, REEP5, RFFL,
RGS1, RGS9, RNF144B, RNF19A, RNF19B, RNF213, RORA, RP3-449O17.1, RUBCNL, RUNX2, RYR1, S100A4, S100P, SEL1L3, SEMA4A, SLC25A24, SLC2A13, SLC2A8, SLC4A10, SLFN11, SNX24, SPATS2L, SPI1, SPOPL, ST7,
ST8SIA4, STOM, SUSD6, SYK, SYT11, TBXAS1, TENT5C, TIGIT, TIMP1, TMEM178B, TMEM273, TPRG1, TRIB1, TUT7, TWIST1, UST, VSIG10, WSB2, ZBTB38, ZC2HC1A, ZC3H12C, ZEB2, ZFYVE28, ZNF365, ZNRF1

Down-regulated or lower (250):
ABLIM1 ABTB3 ACTN1 ADD2 ADGRA3 ADGRL1 ADPRM AEBP1 AFF2 AFF3 AGBL3 AJUBA AK5 AKAP6 ANAPC1 ANKRD16 ANKRD18EP ANKRD36BP2 ANKRD46 APBA2 APP ARHGAP32 ASIC1 ATP8A2 AVIL
BACH2 BCAS4 BET1L C2orf15 CA6 CALM3 CALML4 CCDC102B CCDC150 CCDC28B CCND3 CCNE1 CCR12P CCR7 CD248 CD27 CDCA7L CEP83 CLUHP3 CNN3 COPS7B DACT1 DCXR DDR1 DENND11
DENND2D DHRS3 DLL1 DNM3 DNMT3A DPH5 DUSP22 EEIG1 EFHD1 EGFL8 EIF2S3 EIF3E EIF3F EIF4B EPHB6 ESF1 EXOSC3 FAM117B FAM169A FAM171A1 FASTKD3 FBL FCGBP FHIT FKBP5
FLACC1 FOXRED2 FSD2 FXYD2 FZD1 GAL3ST4 GAMT GIPC3 GNA11 GNPDA2 GOLGA6L9 GP5 GPC2 GSTM3 HMCES HSBP1L1 HSF2 ID3 IGFBP2 IL16 INSR INTS10 IQCK IRS1 ITK
KBTBD11 KCNQ5 KHDRBS1 KIAA1549 KLHL29 LDHB LEF1 LIMS2 LIX1L LNP1 LRP6 LRRN3 LYPLAL1 MAP6D1 MDN1 ME3 MOCS1 MPHOSPH10 MPP7 MTSS2 MYC NBEA NET1 NFATC1 NFIX
NHERF2 NIPAL1 NMNAT3 NOG NPTX1 NSMCE1 NUDT9 OBSCN OSGEPL1 OXNAD1 P3H3 PAIP2B PAQR3 PARP16 PDE9A PDK1 PGGHG PGM2L1 PHGDH PITPNM2 PLAC8 PLCG1 PM20D2 PPP5D1P PRADC1
PRDM15 PRKCA PROM2 PRPS2 PRXL2A PSTK PTGIR PTPRK RAB34 RAB43 RAD54B RASSF5 RCN3 REEP6 RETREG1 RGS10 RHOBTB3 RIN3 RNF144A RNF157 ROBO3 RP11-23J18.1 RPF1 RPIA RPL14
RPL18 RPL18A RPL29 RPL3 RPL7A RPL8 RPLP1 RPS14 RPS2 RPS20 RPS5 RPSA RPUSD4 RYK SAP25 SARDH SCARB1 SELL SERPINE2 SFMBT2 SH3RF3 SLC12A7 SLC16A10 SLC17A9 SLC25A6
SLC35A3 SLC9A5 SMG8 SPACA9 SPTBN1 SSBP2 SSTR3 SSU72 STOX1 SUOX SYNJ2 TASP1 TBC1D32 TBX6 TBXA2R TCEA3 TGFBR2 TIMD4 TIMM8B TMEM220 TMEM25 TMEM268 TMIE TMIGD2 TMPO
TPD52L1 TRABD2A TRAV30 TRBV15 TRIM22 TSGA10 TSPYL2 TXNRD3 UBALD2 UBIAD1 USE1 USP44 UTP18 WHAMMP2 WIPI2 ZC3H12B ZFP69 ZHX3 ZNF141 ZNF391 ZNF433 ZNF507 ZNF629 ZNF704 ZNF788P

Study: GSE73213
